Organism: Homo sapiens
Source: Enrichr library LINCS L1000 Chem Pert
Set type: genes differentially expressed after treatment with a drug or compound
Resource: https://clue.io/

Up-regulated or higher (73):
DMXL2, TMEM97, FABP4, HMOX1, SFN, ACAT2, CEBPD, NUDCD3, SELENOP, GLUL, GNPDA1, VDAC1, MTSS1, ANXA4, SCD, STAB1, SQLE, CD36, ID2, HMGCR, LSS, DUSP4, TPP1, CHI3L1, GPNMB,
CTSD, SPP1, GPR137B, SQOR, IGFBP2, EBP, CTSK, MMP11, MLPH, SKAP2, KLF11, ITGB5, NR2F1, AMDHD2, FDPS, CD9, ELOVL6, CDKN1C, SQSTM1, CYP51A1, GSN, IDI1, GPX4, IFI6, MSMO1,
IFITM1, CD52, EIF1AY, CTSA, ENC1, CDKN1A, SNN, LDLR, LPIN1, GRN, CD55, UAP1L1, INSIG1, CEBPB, FDFT1, HMGCS1, KDM5D, SLC16A6, LGALS3, CPS1, ATP9A, NPC1, CAMK2N1

Down-regulated or lower (75):
SLC2A1, TNFAIP3, CLIC4, SLC39A14, CCL2, NES, TXNDC9, SELENBP1, MYCBP, CD38, GBP1, PGM1, P4HA2, LTF, XIST, CXCL8, P3H2, UAP1, TUBB2A, STK17A, CAV1, GTPBP8, H2AC6, CXCL9, BNIP3,
PLOD2, CXCL13, BIRC3, TNC, CCR2, H2BC12, POU2AF1, LOX, IGHM, HAPLN1, P4HA1, CA2, EGLN3, NCAPD3, CHI3L2, CAV2, FKBP11, CD58, IL32, IGFBP3, CFLAR, GAL, JCHAIN, PLAGL1, NRG1,
UCHL1, FKBP14, CPE, MATN2, EGF, SERPINB9, EDN1, PSMD2, NUP98, GALNT3, CDH2, AKAP12, ATP1B1, PDE4B, PTHLH, RCAN1, AK4, HHEX, ITM2A, TMEM45A, DDX21, TCF4, ITM2C, RAB11FIP1, PSMD12

Set: LJP005 HA1E 24H-YM-201636-10
